BRD-K54997624_BYL719_MCF7_24_h_1.11_um
Homo sapiens, Harmonizome dataset LINCS L1000 CMAP Signatures of Differentially Expressed Genes for Small Molecules

Set type: small molecule perturbation
Association: gene-small molecule associations by differential expression of gene following small molecule perturbation
Measurement: gene expression by L1000 assay

Increased expression (49):
- MINDY1 (MINDY lysine 48 deubiquitinase 1)
- TNFSF10 (TNF superfamily member 10)
- APOD (apolipoprotein D)
- UBE2B (ubiquitin conjugating enzyme E2 B)
- CCNG2 (cyclin G2)
- GPNMB (glycoprotein nmb)
- IFITM1 (interferon induced transmembrane protein 1)
- CLDN3 (claudin 3)
- SLC38A2 (solute carrier family 38 member 2)
- TSPAN31 (tetraspanin 31)
- EFNA1 (ephrin A1)
- PAN2 (poly(A) specific ribonuclease subunit PAN2)
- SERPINA3 (serpin family A member 3)
- CEACAM6 (CEA cell adhesion molecule 6)
- PDK4 (pyruvate dehydrogenase kinase 4)
- ERBB3 (erb-b2 receptor tyrosine kinase 3)
- H2AC25 (H2A clustered histone 25)
- H2AC6 (H2A clustered histone 6)
- PLIN2 (perilipin 2)
- 1060P11.3
- EPS8 (EGFR pathway substrate 8, signaling adaptor)
- MARCKSL1 (MARCKS like 1)
- FOXO4 (forkhead box O4)
- CD44 (CD44 molecule (IN blood group))
- UCP2 (uncoupling protein 2)
- TUBA1A (tubulin alpha 1a)
- GSTM3 (glutathione S-transferase mu 3)
- BNIP3L (BCL2 interacting protein 3 like)
- MXI1 (MAX interactor 1, dimerization protein)
- HSPA2 (heat shock protein family A (Hsp70) member 2)
- SKAP2 (src kinase associated phosphoprotein 2)
- BTG1 (BTG anti-proliferation factor 1)
- ELOVL2 (ELOVL fatty acid elongase 2)
- KDM3A (lysine demethylase 3A)
- CXCL14 (C-X-C motif chemokine ligand 14)
- IGFBP5 (insulin like growth factor binding protein 5)
- TXNIP (thioredoxin interacting protein)
- HLA-E (major histocompatibility complex, class I, E)
- SELENOP (selenoprotein P)
- FAXDC2 (fatty acid hydroxylase domain containing 2)
- PDCD4 (programmed cell death 4)
- HES1 (hes family bHLH transcription factor 1)
- IER5 (immediate early response 5)
- HBP1 (HMG-box transcription factor 1)
- RBL2 (RB transcriptional corepressor like 2)
- SLC6A14 (solute carrier family 6 member 14)
- TFPI (tissue factor pathway inhibitor)
- IGBP1 (immunoglobulin binding protein 1)
- ST6GALNAC2 (ST6 N-acetylgalactosaminide alpha-2,6-sialyltransferase 2)

Decreased expression (27):
GALE, FEN1, MRTO4, NR2F1, TFRC, IFRD2, TLR4, PXDN, PLXNA2, P4HA2, COL5A1, COL6A3, GINS2, AK1, RGS1, RRBP1, PGC, RFTN1, ADAM9, FLRT2, NSFL1C, SPP1, FKBP14, GBP1, CLU,
FAS, OGFRL1
